Gene list: R-atenolol-4841
Species: Homo sapiens
Database: Harmonizome dataset CMAP Signatures of Differentially Expressed Genes for Small Molecules
Set type: small molecule perturbation
Association: gene-small molecule associations by differential expression of gene following small molecule perturbation
Measurement: gene expression by microarray

Increased expression (99):
ACADS, ACSL5, AFDN-DT, AKAP7, APOA4, ATP10B, BICDL1, BMP1, C22orf46P, CACNB1, CADM3, CBX8, CCDC88A, CCN1, CD28, CD6, CEP250, CFAP45, CFAP69, CFLAR, CHRM5, CMKLR2, COL1A1, CTH, DDX25,
DICER1, DOCK9, DPP4, DUOX2, FAM124B, FBXL7, FGFR3, FLJ11292, FRMD1, FSHB, GCGR, GPATCH2L, GSK3A, GSTA3, GUCA2A, HEY2, IFFO1, IKBKE, IL1B, IL1R1, INKA2, KCNG1, KCNJ3, KIF1A, KLF3,
KSR1, L3MBTL1, LAMA4, LIG4, LOC399491, LRRTM2, MAGEA3, MED18, MED25, MTSS1, MYB, MYBPC3, MYO15B, NOS1, NOS1AP, NR3C1, OR2F1, PARVA, PCDHA5, PCDHGA10, PDE1C, PDE4A, PDPR, RGS12, RIMS2,
RNF125, SAMD4A, SCNN1G, SIGLEC6, SIPA1L3, SLC2A9, SLC6A3, SLCO2A1, SP1, SPATA1, STATH, SYT2, TAGLN3, TASL, TJAP1, TM4SF4, TMT1A, TRIM31, TRIP11, UBE2I, VHL, WNK1, WWOX, YIF1B

Decreased expression (98):
- LZTR1 (leucine zipper like post translational regulator 1)
- ZNF747 (zinc finger protein 747)
- REEP4 (receptor accessory protein 4)
- NRSN2 (neurensin 2)
- FLJ22184
- ZKSCAN3 (zinc finger with KRAB and SCAN domains 3)
- DOCK4 (dedicator of cytokinesis 4)
- MTMR14 (myotubularin related protein 14)
- MORC4 (MORC family CW-type zinc finger 4)
- TRPV1 (transient receptor potential cation channel subfamily V member 1)
- CLDN15 (claudin 15)
- CLK1 (CDC like kinase 1)
- MVP (major vault protein)
- ZNF324 (zinc finger protein 324)
- USB1 (U6 snRNA biogenesis phosphodiesterase 1)
- LRIG1 (leucine rich repeats and immunoglobulin like domains 1)
- KCNN4 (potassium calcium-activated channel subfamily N member 4)
- NDST2 (N-deacetylase and N-sulfotransferase 2)
- TH (tyrosine hydroxylase)
- NR1H2 (nuclear receptor subfamily 1 group H member 2)
- LARP6 (La ribonucleoprotein 6, translational regulator)
- ABCB7 (ATP binding cassette subfamily B member 7)
- HELZ (helicase with zinc finger)
- WDR18 (WD repeat domain 18)
- MOCS3 (molybdenum cofactor synthesis 3)
- ZNF211 (zinc finger protein 211)
- CEMIP2 (cell migration inducing hyaluronidase 2)
- CIRSR (corepressor of RBPJ and splicing regulator)
- MAPK12 (mitogen-activated protein kinase 12)
- SPINK5 (serine peptidase inhibitor Kazal type 5)
- NOL12 (nucleolar protein 12)
- WDR19 (WD repeat domain 19)
- CENPT (centromere protein T)
- COL9A2 (collagen type IX alpha 2 chain)
- FBXW7 (F-box and WD repeat domain containing 7)
- DHX57 (DExH-box helicase 57)
- BCORL1 (BCL6 corepressor like 1)
- TWF2 (twinfilin actin binding protein 2)
- CAPRIN2 (caprin family member 2)
- MBNL3 (muscleblind like splicing regulator 3)
- ZNF365 (zinc finger protein 365)
- OLFML2A (olfactomedin like 2A)
- FUZ (fuzzy planar cell polarity protein)
- GBP2 (guanylate binding protein 2)
- FBRS (fibrosin)
- SLC26A6 (solute carrier family 26 member 6)
- FBXO22 (F-box protein 22)
- HSD17B1 (hydroxysteroid 17-beta dehydrogenase 1)
- BTF3P12 (basic transcription factor 3 pseudogene 12)
- EGLN3 (egl-9 family hypoxia inducible factor 3)
- PIM2 (Pim-2 proto-oncogene, serine/threonine kinase)
- MINDY1 (MINDY lysine 48 deubiquitinase 1)
- SPAG1 (sperm associated antigen 1)
- NLK (nemo like kinase)
- IRF2BP1 (interferon regulatory factor 2 binding protein 1)
- ALG12 (ALG12 alpha-1,6-mannosyltransferase)
- C10orf88 (chromosome 10 open reading frame 88)
- LAMA3 (laminin subunit alpha 3)
- IGSF1 (immunoglobulin superfamily member 1)
- FAAP24 (FA core complex associated protein 24)
- EIF5A2 (eukaryotic translation initiation factor 5A2)
- ZNF318 (zinc finger protein 318)
- FAM53B (family with sequence similarity 53 member B)
- PGP (phosphoglycolate phosphatase)
- LRP5 (LDL receptor related protein 5)
- TRIM5 (tripartite motif containing 5)
- EPHA4 (EPH receptor A4)
- DNAJC17 (DnaJ heat shock protein family (Hsp40) member C17)
- CDK5RAP2 (CDK5 regulatory subunit associated protein 2)
- PDP1 (pyruvate dehydrogenase phosphatase catalytic subunit 1)
- DEAF1 (DEAF1 transcription factor)
- SLC12A5 (solute carrier family 12 member 5)
- DHX38 (DEAH-box helicase 38)
- GLCE (glucuronic acid epimerase)
- CDK5RAP3 (CDK5 regulatory subunit associated protein 3)
- FAM169A (family with sequence similarity 169 member A)
- LOC730101 (uncharacterized LOC730101)
- VPS39 (VPS39 subunit of HOPS complex)
- LCP1 (lymphocyte cytosolic protein 1)
- RLN2 (relaxin 2)
- SIX1 (SIX homeobox 1)
- RNF126P1 (ring finger protein 126 pseudogene 1)
- NUDT2 (nudix hydrolase 2)
- PER3 (period circadian regulator 3)
- TBC1D17 (TBC1 domain family member 17)
- RAB5B (RAB5B, member RAS oncogene family)
- CLCN5 (Cl-/H+ antiporter 5)
- AHDC1 (AT-hook DNA binding motif containing 1)
- C5 (complement C5)
- ATP8B1 (ATPase phospholipid transporting 8B1)
- CTDP1 (CTD phosphatase 1)
- COG4 (component of oligomeric golgi complex 4)
- BAHCC1 (BAH domain and coiled-coil containing 1)
- CRELD1 (CRELD disulfide isomerase 1)
- DDIT3 (DNA damage inducible transcript 3)
- USP18 (ubiquitin specific peptidase 18)
- ALOX12P2 (arachidonate 12-lipoxygenase pseudogene 2)
- ORAI3 (ORAI calcium release-activated calcium modulator 3)
